Organism: Homo sapiens
Source: Enrichr library LINCS L1000 Chem Pert
Set type: genes differentially expressed after treatment with a drug or compound
Resource: https://clue.io/

Up-regulated or higher (117):
- CD27 (CD27 molecule)
- PRKCQ (protein kinase C theta)
- GNAQ (G protein subunit alpha q)
- ITGB3 (integrin subunit beta 3)
- CD80 (CD80 molecule)
- KLHL26 (kelch like family member 26)
- ADD3 (adducin 3)
- NR2E3 (nuclear receptor subfamily 2 group E member 3)
- ACKR4 (atypical chemokine receptor 4)
- ELK1 (ETS transcription factor ELK1)
- TEDC2 (tubulin epsilon and delta complex 2)
- PAGR1 (PAXIP1 associated glutamate rich protein 1)
- BIRC2 (baculoviral IAP repeat containing 2)
- ATAD2 (ATPase family AAA domain containing 2)
- DHRS12 (dehydrogenase/reductase 12)
- HCG4B (HLA complex group 4B)
- ARRB2 (arrestin beta 2)
- RARB (retinoic acid receptor beta)
- DR1 (down-regulator of transcription 1)
- ASH1L (ASH1 like histone lysine methyltransferase)
- BHMT2 (betaine--homocysteine S-methyltransferase 2)
- HMOX2 (heme oxygenase 2)
- MINDY1 (MINDY lysine 48 deubiquitinase 1)
- PVR (PVR cell adhesion molecule)
- MXI1 (MAX interactor 1, dimerization protein)
- CDKN2A (cyclin dependent kinase inhibitor 2A)
- NR4A3 (nuclear receptor subfamily 4 group A member 3)
- NPBWR2 (neuropeptides B and W receptor 2)
- EMC8 (ER membrane protein complex subunit 8)
- APRT (adenine phosphoribosyltransferase)
- CCKBR (cholecystokinin B receptor)
- ASGR2 (asialoglycoprotein receptor 2)
- H3C11 (H3 clustered histone 11)
- ARPP19 (cAMP regulated phosphoprotein 19)
- PTPRF (protein tyrosine phosphatase receptor type F)
- GTF2H3 (general transcription factor IIH subunit 3)
- NPM3 (nucleophosmin/nucleoplasmin 3)
- HERC6 (HECT and RLD domain containing E3 ubiquitin protein ligase family member 6)
- KCNK10 (potassium two pore domain channel subfamily K member 10)
- ARL6IP4 (ARF like GTPase 6 interacting protein 4)
- ZNF91 (zinc finger protein 91)
- APBB2 (amyloid beta precursor protein binding family B member 2)
- DNASE1L3 (deoxyribonuclease 1L3)
- IGFBP2 (insulin like growth factor binding protein 2)
- DMPK (DM1 protein kinase)
- CYFIP1 (cytoplasmic FMR1 interacting protein 1)
- AGXT (alanine--glyoxylate aminotransferase)
- RETREG2 (reticulophagy regulator family member 2)
- NRF1 (nuclear respiratory factor 1)
- BAX (BCL2 associated X, apoptosis regulator)
- CCNA2 (cyclin A2)
- ST3GAL6 (ST3 beta-galactoside alpha-2,3-sialyltransferase 6)
- CHRNG (cholinergic receptor nicotinic gamma subunit)
- CD7 (CD7 molecule)
- QTGAL (queuosine-tRNA galactosyltransferase)
- NFIB (nuclear factor I B)
- FRS2 (fibroblast growth factor receptor substrate 2)
- ALDH9A1 (aldehyde dehydrogenase 9 family member A1)
- RASA1 (RAS p21 protein activator 1)
- GADD45A (growth arrest and DNA damage inducible alpha)
- PMP22 (peripheral myelin protein 22)
- TAF7L (TATA-box binding protein associated factor 7 like)
- IGFBP1 (insulin like growth factor binding protein 1)
- CCDC91 (coiled-coil domain containing 91)
- AKR1C2 (aldo-keto reductase family 1 member C2)
- GRIP2 (glutamate receptor interacting protein 2)
- FZD9 (frizzled class receptor 9)
- BEX4 (brain expressed X-linked 4)
- ERBB3 (erb-b2 receptor tyrosine kinase 3)
- KLK3 (kallikrein related peptidase 3)
- DNAH3 (dynein axonemal heavy chain 3)
- DHX32 (DEAH-box helicase 32 (putative))
- TJP1 (tight junction protein 1)
- NR2F6 (nuclear receptor subfamily 2 group F member 6)
- COL18A1 (collagen type XVIII alpha 1 chain)
- BRCA2 (BRCA2 DNA repair associated)
- BMP3 (bone morphogenetic protein 3)
- EN1 (engrailed homeobox 1)
- DMTN (dematin actin binding protein)
- EPB41L1 (erythrocyte membrane protein band 4.1 like 1)
- FBRS (fibrosin)
- DNAJC6 (DnaJ heat shock protein family (Hsp40) member C6)
- ALDOA (aldolase, fructose-bisphosphate A)
- APOC4 (apolipoprotein C4)
- ACADL (acyl-CoA dehydrogenase long chain)
- HADHA (hydroxyacyl-CoA dehydrogenase trifunctional multienzyme complex subunit alpha)
- CLEC1B (C-type lectin domain family 1 member B)
- ADCK2 (aarF domain containing kinase 2)
- PTPRC (protein tyrosine phosphatase receptor type C)
- F7 (coagulation factor VII)
- EAPP (E2F associated phosphoprotein)
- GHR (growth hormone receptor)
- AP3S2 (adaptor related protein complex 3 subunit sigma 2)
- PMPCA (peptidase, mitochondrial processing subunit alpha)
- AIRIM (AFG2 interacting ribosome maturation factor)
- APOE (apolipoprotein E)
- DDX27 (DEAD-box helicase 27)
- CRH (corticotropin releasing hormone)
- AP1S1 (adaptor related protein complex 1 subunit sigma 1)
- TBX2 (T-box transcription factor 2)
- BMP15 (bone morphogenetic protein 15)
- NPM1 (nucleophosmin 1)
- DDX52 (DExD-box helicase 52)
- ALAS1 (5'-aminolevulinate synthase 1)
- CCNA1 (cyclin A1)
- EPS8 (EGFR pathway substrate 8, signaling adaptor)
- ART3 (ADP-ribosyltransferase 3 (inactive))
- MAP3K4 (mitogen-activated protein kinase kinase kinase 4)
- PNLIPRP2 (pancreatic lipase related protein 2 (gene/pseudogene))
- ZNF862 (zinc finger protein 862)
- GAR1 (GAR1 ribonucleoprotein)
- DTNB (dystrobrevin beta)
- ADSL (adenylosuccinate lyase)
- VCAM1 (vascular cell adhesion molecule 1)
- CYP51A1 (cytochrome P450 family 51 subfamily A member 1)
- ARHGAP35 (Rho GTPase activating protein 35)
- BNIP3 (BCL2 interacting protein 3)

Down-regulated or lower (98):
- ABHD2 (abhydrolase domain containing 2, acylglycerol lipase)
- ABHD6 (abhydrolase domain containing 6, acylglycerol lipase)
- ABI2 (abl interactor 2)
- ACTL6B (actin like 6B)
- ADM (adrenomedullin)
- AHNAK (AHNAK nucleoprotein)
- ALDOB (aldolase, fructose-bisphosphate B)
- ANKRD12 (ankyrin repeat domain 12)
- AOX1 (aldehyde oxidase 1)
- APBB2 (amyloid beta precursor protein binding family B member 2)
- APOBEC3G (apolipoprotein B mRNA editing enzyme catalytic subunit 3G)
- ARF6 (ARF GTPase 6)
- ARHGAP25 (Rho GTPase activating protein 25)
- ARHGEF17 (Rho guanine nucleotide exchange factor 17)
- ARID4B (AT-rich interaction domain 4B)
- ARID5A (AT-rich interaction domain 5A)
- ARID5B (AT-rich interaction domain 5B)
- ASPN (asporin)
- ATG9A (autophagy related 9A)
- B3GALT1 (beta-1,3-galactosyltransferase 1)
- BBIP1 (BBSome interacting protein 1)
- BNC2 (basonuclin zinc finger protein 2)
- CACNA1I (calcium voltage-gated channel subunit alpha1 I)
- CASKIN2 (CASK interacting protein 2)
- CCHCR1 (coiled-coil alpha-helical rod protein 1)
- CCL5 (C-C motif chemokine ligand 5)
- CCNE2 (cyclin E2)
- CD63 (CD63 molecule)
- CD81 (CD81 molecule)
- CD84 (CD84 molecule)
- CDHR1 (cadherin related family member 1)
- CDK1 (cyclin dependent kinase 1)
- CDK10 (cyclin dependent kinase 10)
- CDK5RAP3 (CDK5 regulatory subunit associated protein 3)
- CHPF2 (chondroitin polymerizing factor 2)
- CLCNKB (chloride voltage-gated channel Kb)
- CLN3 (CLN3 lysosomal/endosomal transmembrane protein, battenin)
- COPZ1 (coat protein complex I subunit zeta 1)
- CRB1 (crumbs cell polarity complex component 1)
- DCAF8 (DDB1 and CUL4 associated factor 8)
- DMAC2L (distal membrane arm assembly component 2 like)
- DNAI2 (dynein axonemal intermediate chain 2)
- DNAJC4 (DnaJ heat shock protein family (Hsp40) member C4)
- DPF2 (double PHD fingers 2)
- DTNA (dystrobrevin alpha)
- ECEL1 (endothelin converting enzyme like 1)
- EHD1 (EH domain containing 1)
- EHMT1 (euchromatic histone lysine methyltransferase 1)
- EIF1AX (eukaryotic translation initiation factor 1A X-linked)
- EP300 (EP300 lysine acetyltransferase)
- ERAP1 (endoplasmic reticulum aminopeptidase 1)
- ERGIC3 (ERGIC and golgi 3)
- ERLIN1 (ER lipid raft associated 1)
- EYA2 (EYA transcriptional coactivator and phosphatase 2)
- FGFR2 (fibroblast growth factor receptor 2)
- FKBP4 (FKBP prolyl isomerase 4)
- FTSJ1 (FtsJ RNA 2'-O-methyltransferase 1)
- GAPDH (glyceraldehyde-3-phosphate dehydrogenase)
- GNPDA1 (glucosamine-6-phosphate deaminase 1)
- GPLD1 (glycosylphosphatidylinositol specific phospholipase D1)
- GYG2 (glycogenin 2)
- HAVCR1 (hepatitis A virus cellular receptor 1)
- HLF (HLF transcription factor, PAR bZIP family member)
- HLTF (helicase like transcription factor)
- IGF1R (insulin like growth factor 1 receptor)
- IL16 (interleukin 16)
- ITCH (itchy E3 ubiquitin protein ligase)
- JMJD6 (jumonji domain containing 6, arginine demethylase and lysine hydroxylase)
- KBTBD2 (kelch repeat and BTB domain containing 2)
- KCNK15 (potassium two pore domain channel subfamily K member 15)
- KDELR2 (KDEL endoplasmic reticulum protein retention receptor 2)
- KDM4A (lysine demethylase 4A)
- LDB3 (LIM domain binding 3)
- LINC01565 (long independently transcribed non-coding RNA 1565)
- MAP2K2 (mitogen-activated protein kinase kinase 2)
- MEIS3P1 (Meis homeobox 3 pseudogene 1)
- MT1G (metallothionein 1G)
- MTMR7 (myotubularin related protein 7)
- NBR1 (NBR1 autophagy cargo receptor)
- NCR3 (natural cytotoxicity triggering receptor 3)
- NIPSNAP1 (nipsnap homolog 1)
- NPHP4 (nephrocystin 4)
- P3H2 (prolyl 3-hydroxylase 2)
- PCMT1 (protein-L-isoaspartate (D-aspartate) O-methyltransferase)
- PLCE1 (phospholipase C epsilon 1)
- PRAF2 (PRA1 domain family member 2)
- PRR5 (proline rich 5)
- PUS7L (pseudouridine synthase 7 like)
- SH3BP5 (SH3 domain binding protein 5)
- SNHG20 (small nucleolar RNA host gene 20)
- TIMM9 (translocase of inner mitochondrial membrane 9)
- TM4SF1 (transmembrane 4 L six family member 1)
- TMCO1 (transmembrane and coiled-coil domains 1)
- TMEM258 (transmembrane protein 258)
- TSKU (tsukushi, small leucine rich proteoglycan)
- USP14 (ubiquitin specific peptidase 14)
- XBP1 (X-box binding protein 1)
- ZNF768 (zinc finger protein 768)

Gene list: CPC015 A549 6H-scriptaid-10.0
